# Riluzole hydrochloride_SNU-423

Organism: Homo sapiens
Source: Harmonizome dataset Tahoe Therapeutics Tahoe 100M Perturbation Atlas
Set type: drug perturbation
Association: gene-drug perturbation associations by differential expression of gene following drug perturbation
Measurement: gene expression by RNA-seq

Riluzole hydrochloride perturbation in SNU-423 cell line (Tahoe Therapeutics)

Increased expression (100):
- COL6A3 (collagen type VI alpha 3 chain)
- MYH9 (myosin heavy chain 9)
- LDHA (lactate dehydrogenase A)
- SERPINE1 (serpin family E member 1)
- IGFN1 (immunoglobulin like and fibronectin type III domain containing 1)
- AKAP12 (A-kinase anchoring protein 12)
- MSN (moesin)
- EEF2 (eukaryotic translation elongation factor 2)
- LOC112694756 (uncharaterized LOC112694756)
- TNIP1 (TNFAIP3 interacting protein 1)
- TRIO (trio Rho guanine nucleotide exchange factor)
- NONO (non-POU domain containing octamer binding)
- IQCJ-SCHIP1 (IQCJ-SCHIP1 readthrough)
- CALR (calreticulin)
- IGFBP3 (insulin like growth factor binding protein 3)
- DCBLD2 (discoidin, CUB and LCCL domain containing 2)
- TMSB10 (thymosin beta 10)
- ITGA3 (integrin subunit alpha 3)
- HDAC9 (histone deacetylase 9)
- NDRG1 (N-myc downstream regulated 1)
- CEP250 (centrosomal protein 250)
- B2M (beta-2-microglobulin)
- FTL (ferritin light chain)
- ANKRD1 (ankyrin repeat domain 1)
- VEGFA (vascular endothelial growth factor A)
- PGK1 (phosphoglycerate kinase 1)
- NUMA1 (nuclear mitotic apparatus protein 1)
- HLA-B (major histocompatibility complex, class I, B)
- BNIP3 (BCL2 interacting protein 3)
- CD59 (CD59 molecule (CD59 blood group))
- ADM (adrenomedullin)
- MT2A (metallothionein 2A)
- FLNA (filamin A)
- JUN (Jun proto-oncogene, AP-1 transcription factor subunit)
- SPARC (secreted protein acidic and cysteine rich)
- SRRM2 (serine/arginine repetitive matrix 2)
- SMAD3 (SMAD family member 3)
- MICAL2 (microtubule associated monooxygenase, calponin and LIM domain containing 2)
- HLA-A (major histocompatibility complex, class I, A)
- ZMIZ1 (zinc finger MIZ-type containing 1)
- RUNX1 (RUNX family transcription factor 1)
- CD44 (CD44 molecule (IN blood group))
- SYNJ2 (synaptojanin 2)
- IMMP2L (inner mitochondrial membrane peptidase subunit 2)
- NIBAN2 (niban apoptosis regulator 2)
- TENM2 (teneurin transmembrane protein 2)
- SERINC3 (serine incorporator 3)
- EGR1 (early growth response 1)
- HNRNPA1 (heterogeneous nuclear ribonucleoprotein A1)
- ENO1 (enolase 1)
- FMNL2 (formin like 2)
- STC1 (stanniocalcin 1)
- HSP90AB1 (heat shock protein 90 alpha family class B member 1)
- GLIS3 (GLIS family zinc finger 3)
- FLNB (filamin B)
- NCOR2 (nuclear receptor corepressor 2)
- SFTPA2 (surfactant protein A2)
- RPL3 (ribosomal protein L3)
- MLPH (melanophilin)
- ELL2 (elongation factor for RNA polymerase II 2)
- NAV1 (neuron navigator 1)
- ANXA2 (annexin A2)
- CAP1 (cyclase associated actin cytoskeleton regulatory protein 1)
- SFXN3 (sideroflexin 3)
- OPTN (optineurin)
- UACA (uveal autoantigen with coiled-coil domains and ankyrin repeats)
- MACF1 (microtubule actin crosslinking factor 1)
- FNDC3B (fibronectin type III domain containing 3B)
- KCNMA1 (potassium calcium-activated channel subfamily M alpha 1)
- PPARD (peroxisome proliferator activated receptor delta)
- TAGLN2 (transgelin 2)
- WWTR1 (WW domain containing transcription regulator 1)
- RPL11 (ribosomal protein L11)
- MYO10 (myosin X)
- MYOF (myoferlin)
- APLP2 (amyloid beta precursor like protein 2)
- SFRP1 (secreted frizzled related protein 1)
- GALNT2 (polypeptide N-acetylgalactosaminyltransferase 2)
- HIVEP2 (HIVEP zinc finger 2)
- HSPA8 (heat shock protein family A (Hsp70) member 8)
- SET (SET nuclear proto-oncogene)
- MT1X (metallothionein 1X)
- PFN1 (profilin 1)
- DDX41 (DEAD-box helicase 41)
- BHLHE40 (basic helix-loop-helix family member e40)
- PPP1R15A (protein phosphatase 1 regulatory subunit 15A)
- PTPRF (protein tyrosine phosphatase receptor type F)
- FRMD4A (FERM domain containing 4A)
- PPFIA4 (PPFI scaffold protein A4)
- ACTN1 (actinin alpha 1)
- COL5A1 (collagen type V alpha 1 chain)
- FOSL1 (FOS like 1, AP-1 transcription factor subunit)
- ASPH (aspartate beta-hydroxylase)
- NFE2L1 (NFE2 like bZIP transcription factor 1)
- HNRNPU (heterogeneous nuclear ribonucleoprotein U)
- RLIM (ring finger protein, LIM domain interacting)
- CPNE1 (copine 1)
- IGF2R (insulin like growth factor 2 receptor)
- HLA-C (major histocompatibility complex, class I, C)
- MCL1 (MCL1 apoptosis regulator, BCL2 family member)

Decreased expression (100):
SOD2, FN1, VCL, GAPDH, BICC1, VCAN, HSPA5, PAPPA, SCD, KYNU, INTS6, RAI14, AHNAK, HSP90B1, FBXO32, NCOA7, QKI, EHBP1, GNAS, NT5C2, PHLDB2, ATP2B1, IFI16, HIF1A, ARID4B,
MARCKS, NAP1L1, GOLGA4, IFIT3, PTBP3, MAP4, NABP1, EPAS1, ATRX, CASK, RICTOR, MMP12, ACSL4, DIAPH2, TFPI, TKT, AGAP1, ITGB1, IER3, UGCG, PHF3, TNS3, WSB1, CDK13, EIF2AK2,
SLC38A1, VIM, TOP2A, TLE4, RIGI, CD2AP, RPS6, IFIT2, AHI1, PLSCR1, HERC4, STK17A, RND3, PABPC1, SDK1, RPL23, TAPBP, ZBTB20, PALLD, ARL6IP1, FUT8, MAGI2, DCBLD1, PARP14, SBF2,
SCARB1, KDM3A, ZC3H12C, SQSTM1, LRRC7, OSMR, KLHL24, STAU1, ABI3BP, COL4A2, USP34, SRGN, FNIP1, SLC38A2, RABGEF1, COL4A1, DEK, ANKHD1, WDR45B, EDIL3, GREM1, TAF1D, BASP1, SOX5, SMC4
